Organism: Homo sapiens
Source: Enrichr library LINCS L1000 Chem Pert
Set type: genes differentially expressed after treatment with a drug or compound
Resource: https://clue.io/

Up-regulated or higher (44):
- CACNA1I (calcium voltage-gated channel subunit alpha1 I)
- DDX17 (DEAD-box helicase 17)
- ABHD6 (abhydrolase domain containing 6, acylglycerol lipase)
- CRB1 (crumbs cell polarity complex component 1)
- CDV3 (CDV3 homolog)
- PMM2 (phosphomannomutase 2)
- TNPO2 (transportin 2)
- JAG1 (jagged canonical Notch ligand 1)
- DCAF11 (DDB1 and CUL4 associated factor 11)
- CRISP1 (cysteine rich secretory protein 1)
- COL1A1 (collagen type I alpha 1 chain)
- XBP1 (X-box binding protein 1)
- EHD2 (EH domain containing 2)
- RAB11FIP2 (RAB11 family interacting protein 2)
- HHEX (hematopoietically expressed homeobox)
- ADH5 (alcohol dehydrogenase 5 (class III), chi polypeptide)
- TMCO1 (transmembrane and coiled-coil domains 1)
- ASS1 (argininosuccinate synthase 1)
- OR7C1 (olfactory receptor family 7 subfamily C member 1)
- AKT1 (AKT serine/threonine kinase 1)
- PTPN6 (protein tyrosine phosphatase non-receptor type 6)
- DHRS2 (dehydrogenase/reductase 2)
- AKAP8L (A-kinase anchoring protein 8 like)
- PLP2 (proteolipid protein 2)
- FUBP1 (far upstream element binding protein 1)
- PRB1 (proline rich protein BstNI subfamily 1)
- DPYD (dihydropyrimidine dehydrogenase)
- RFX1 (regulatory factor X1)
- ITCH (itchy E3 ubiquitin protein ligase)
- BLNK (B cell linker)
- AP1S2 (adaptor related protein complex 1 subunit sigma 2)
- CDKN2D (cyclin dependent kinase inhibitor 2D)
- AKR1C1 (aldo-keto reductase family 1 member C1)
- APOE (apolipoprotein E)
- OGT (O-linked N-acetylglucosamine (GlcNAc) transferase)
- TADA3 (transcriptional adaptor 3)
- ISYNA1 (inositol-3-phosphate synthase 1)
- KCND3 (potassium voltage-gated channel subfamily D member 3)
- CASKIN2 (CASK interacting protein 2)
- KCNJ12 (potassium inwardly rectifying channel subfamily J member 12)
- AKT3 (AKT serine/threonine kinase 3)
- INPP5D (inositol polyphosphate-5-phosphatase D)
- TRAM2 (translocation associated membrane protein 2)
- ADAMTS13 (ADAM metallopeptidase with thrombospondin type 1 motif 13)

Down-regulated or lower (21):
- AFM (afamin)
- ALDH7A1 (aldehyde dehydrogenase 7 family member A1)
- APEH (acylaminoacyl-peptide hydrolase)
- ARMH3 (armadillo like helical domain containing 3)
- ASMT (acetylserotonin O-methyltransferase)
- ATRX (ATRX chromatin remodeler)
- BAIAP2 (BAR/IMD domain containing adaptor protein 2)
- CALCRL (calcitonin receptor like receptor)
- CALU (calumenin)
- CDC27 (cell division cycle 27)
- CFAP410 (cilia and flagella associated protein 410)
- COL1A2 (collagen type I alpha 2 chain)
- COMT (catechol-O-methyltransferase)
- DNAH3 (dynein axonemal heavy chain 3)
- EIF2B3 (eukaryotic translation initiation factor 2B subunit gamma)
- FAM234B (family with sequence similarity 234 member B)
- HNRNPH2 (heterogeneous nuclear ribonucleoprotein H2)
- INHBE (inhibin subunit beta E)
- KARS1 (lysyl-tRNA synthetase 1)
- NRG1 (neuregulin 1)
- POLD4 (DNA polymerase delta 4, accessory subunit)

Set: CPC014 SKB 24H-BRD-K35483542-10.0
